Gene set: Thalidomide-113 mg/kg in CMC-Rat-Kidney-1d
Species: Rattus norvegicus
Database: Enrichr library DrugMatrix
Set type: genes differentially expressed in rat or human cells and tissues after a compound
Resource: https://ntp.niehs.nih.gov/drugmatrix/

Up-regulated or higher (285):
Lrp6, Araf, Gsta3, Dnajc3, Hadh, Wbp1l, Acaa2, Cul5, Atp6v1c1, Camk2n1, Slc25a52, Mxd4, Use1, Nup214, Isg20l1, Brd2, Wsb2, Fst, Cdkn1c, Pum1, Irf2bpl, Nfib, Nptxr, Ptprj, Gldc,
Cisd2, Adora3, Inmt, Vapb, Glul, G0s2, Rpsa, Cdk19, Trio, Pgap2, Stt3b, Ddx6, Rai14, Mecom, Arhgef12, Chst10, Eps8, Ppargc1a, Slc22a12, Dapk1, Egln1, Hao2, Klf6, Ppp3ca, Zfp462,
Eif3a, Camk2g, RT1-Da, Abcc4, Son, Foxa3, Ccdc86, Src, Map3k12, Clic2, Kdm5b, Ybx1, Kmt2e, Macrod1, Pecr, Sc5d, Rbbp7, Acsl1, Pxmp4, Scn4a, Pigr, Kmo, Adipor2, Slc25a4, Mtdh,
Dyrk2, Tmed9, Slc25a30, Pts, Rabl6, Zbtb7a, Plpp3, Cert1, Pdpk1, Klf4, Psma4, Cisd1, Psmd4, Akr1b15, UGT1A6, Wdfy1, Mrpl43, Cdc42, Cdc50a, Hand1, Lamtor2, Mrpl18, Cyp4a8, Msl2, Cpne3,
Dus1l, Mrps5, Emc3, Ca2, Agxt2, Slc4a1, Mpp1, Qki, Dkc1, Trrap, Inhbe, Cxxc5, Casr, Alcam, Lamp2, Csad, Rps17, Retsat, Slco1a8, Med1, Zdhhc20, Tcf4, Ghdc, Abcc1, Wdr37,
Tacr1, Stat3, Thnsl2, Nr2f2, Septin4, Nf1, Ttc9c, Tsc22d4, Tnpo3, Kcna2, Mgll, Pgap6, Pabir1, Ipmk, Chd4, Atp1b1, Ube2b, Zcchc7, Agtrap, Khk, Mrpl16, Rbm25l1, Mmp2, Srrm2, Hrg,
Smndc1, Rps11, Baat, Secisbp2l, Tmed7, Kmt5a, Rbms3, Mgat3, Magt1, Cnot8, Tmem205, Hddc3, Galm, Mtmr9, Akr7a3, Palm2akap2, Rpp25l, Vps51, Txnip, Mrpl45, Tob2, Dgkg, Chd1l, Nt5e, F5,
Cideb, Prss8, Creg1, Mef2a, Dcn, Popdc2, Glyatl2, Hipk2, Mag, Rnpep, Ggh, Wbp2, Anp32a, Hip1, Uty, Ddx24, Lman1, Enpp1, Prlr, Ube2g1, Banf1, Prelid1, Homer2, Bcr, Wipf1,
Gda, Hmga2, Ints13, Rhoa, Rps3a, Abi1, Ednrb, Hectd1, Cul3, Trappc5, Stx7, Rnf166, Tmem50b, Sult1c2a, Syt17, Msi2, Espn, Desi2, Gpr21, Slc17a5, Usp2, Rab5if, Bach1, Lamp1, Csde1,
Ahdc1, Sat2, Fth1, Tsn, Ppp1r1a, Rnls, Sert1, Gsta2, Rcor1, Paics, Bend5, Top1, Capn15, Adap2, Itm2c, Tor1aip1, Ccnt2, Nlgn2, Klf9, Churc1, Gadd45a, Mtarc2, Kmt2b, Pdlim5, Sars1,
Galnt2, Dao, Ndufb8, Oxr1, Add3, Slc4a4, Gclc, Il33, Copz1, Cpd, Ppp4r3a, Hnrnpk, Stard10, Acp2, Ak3, Maf, H1f0, Cipc, Rpp14, Atp2b1, Cldnd1, Spon1, Glod5, Sertad2, Pcmtd2,
Mterf4, Cavin1, Ctsh, Tpp1, Dst, Cd47, Cpt1a, Gapvd1, Jmjd1c, Asic3

Down-regulated or lower (315):
Sptbn1, Cox7a2l, Gnb1, Ndufb11, Hsd11b2, Rack1, Calm3, Krt7, Pitpnb, Dusp3, Cmbl, Anpep, Mdh2, Wls, Fmo1, Atp5f1d, Acadl, Pyroxd2, Cib1, Atp6v1a, Slc22a2, Hspe1, Scoc, Hexa, Cyb5a,
Tnfsf12, Tubb5, Ptpn11, Pbld1, Ube2z, Sephs2, Maf1, Cux1-ps1, Cltc, Stmn1, Ezr, Dpp7, Rmnd5a, Kiaa1191, Ppfibp1, Mpst, Umod, Flna, Atp5mc2, Tubb4b, Hsbp1, Gstt3, LOC690109, Degs1, Prph,
Slc19a1, Zfp36l1, Gatm, Akr1a1, Gpx3, Rnps1, Dpp4, Nid2, Macir, Snx5, Rab17, Selenof, Smpd1, Atp6ap2, Osgin1, Rida, Abhd17c, Gspt1, Mgp, Plbd2, Nnt, Ramp2, Atrnl1, Calml4, Col4a1,
Ndrg1, Sub1, Ldhal1, Hbs1l, Acy1, Slc37a4, Eci3, Fxyd2, Lrpprc, Sdhb, Laptm4b, HIAT1, Akr1b1, Dio1, Micos10, Rhot1, Rnf10, Cstb, Gal, Pkig, Adss2, Ndufa5, Sdcbp, Crtap, Slc38a2,
Spp1, Atp5mc3, Pnp, Ppp2cb, Anxa1, Cltrn, Plpbp, LOC685548, Msh2, Raly, Tff3, Rpl10, Wdr1, Slc3a1, Snx6, Anapc5, Snx3, Sec31a, Rpl6, Smim7, Chpt1, RGD1561181, Nudt4, Apbb2, Pttg1ip,
C10h5orf15, Ces1c, Dstn, Ppp1cc, Kat2b, Psph, Mrfap1, Dab2ip, Cs, Rrp7a, Skap2, Tuba1b, Acox1, Ybx3, Gstp1, C1qbp, Dhtkd1, Rbm39, Srsf5, Dusp7, Ankrd13c, Dram2, Lrp2, Tmed10, Pgk1,
Msrb1, Mrpl17, Ldha, Higd2a, Aldh6a1, Copa, Ap2m1, Plekhb2, Thada, Lsm14a, Rin2, Bsg, Prdx2, Cox5a, Itpa, Cx3cl1, Immt, Arf4, Ndufb5, Tfrc, Mif, Ibsp, Ndufs7, Btf3, Nrep,
Bex3, Tbc1d14, Rtl8a, Tagln2, Nherf1, Nudt16l1, Pcbp1, Mtmr6, Uqcrh, Galnt11, Tsc22d1, Fbp1, Gask1b, Coa5, Cmpk1, Tomm22, Fam120a, Bckdhb, Gamt, Agrn, Nat8f3, Acss2, Bkgd, Vps29, Col4a5,
Tardbp, Calb1, Rnf5, Selenop, Dnaja2, Tst, Acta2, Ppp1r18, Dcxr, Slc7a12, Tpt1, Sec11a, Rps15, LOC103690178, Etnk1, Lactb2, G6pc1, Bri3, Tmem14c, Ehd1, Faap24, Igfbp5, Tpm4, Comt, Sostdc1,
Plau, Dennd5a, Rpl23, Cd63, Mpc1, Plac8, Ankmy2, Atp5po, Rbpms2, Kdelr2, Swi5, Cdh1, Ccn2, Serp1, Ccni, Ran, Tbca, Terf2, Zfp638, Lrpap1, Ip6k1, Ranbp1, C13h1orf115, Usp5, Nek7,
Eln, Iah1, Slc25a3, Atp5f1a, Cpeb4, Snw1, Acadm, Cryz, Ctbp1, Spp2, Sparc, Apcs, Myh9, Uso1, LOC682217, Calm2, Pgam1, Atp5mc1, Txn1, Nit2, Epcam, Nap1l4, Rbp1, Rnasek, Prdx1,
Ivns1abp, Sesn1, Tram1, Tmlhe, Tmem50a, Folr1, Sfrp2, Rere, Dynll1, Abhd14b, Tgm2, Cotl1, Bcap31, Apoe, Trim28, Pls3, Hnmt, Aph1a, Zfand6, Fh, Tm9sf2, Eif4g2, Cycs, Lamtor1, Ethe1,
Rpl29, Klc4, Ndfip1, Psat1, Apoo, Cox7b, Canx, Psma1, Ccdc47, Rheb, Mtch2, Atp5pb, Sod1, Aadat, Alad
